LJP009 HCC515 24H-ON-01910-0.12
Homo sapiens, Enrichr library LINCS L1000 Chem Pert

Set type: genes differentially expressed after treatment with a drug or compound
Resource: https://clue.io/

Up-regulated or higher (37):
ABAT, AGAP1, AURKA, BUB1, CCL5, CCNA2, CCNB2, CDA, CLSTN1, DLGAP5, EGR3, FLNB, FOSL1, FSTL1, GFOD1, GOLM1, HMGN3, IFI27, KIF14, KIF20A, LBR, MT1F, NDC80, NEFH, PDGFC,
PSRC1, PTGS1, QSOX1, RAB4A, RBM38, RPL37A, SERPINE2, SOSTDC1, SUV39H1, TP53, TRIP13, YKT6

Down-regulated or lower (37):
- GREM1 (gremlin 1, DAN family BMP antagonist)
- RGS5 (regulator of G protein signaling 5)
- GPX2 (glutathione peroxidase 2)
- PLAT (plasminogen activator, tissue type)
- LGR5 (leucine rich repeat containing G protein-coupled receptor 5)
- S100A9 (S100 calcium binding protein A9)
- RUFY3 (RUN and FYVE domain containing 3)
- ADH1B (alcohol dehydrogenase 1B (class I), beta polypeptide)
- MFAP5 (microfibril associated protein 5)
- ZNF274 (zinc finger protein 274)
- ALOX5 (arachidonate 5-lipoxygenase)
- SLC75A1 (solute carrier family 75 member 1)
- PLS1 (plastin 1)
- GAS1 (growth arrest specific 1)
- MUC5B (mucin 5B, oligomeric mucus/gel-forming)
- XIST (X inactive specific transcript)
- SLCO4A1 (solute carrier organic anion transporter family member 4A1)
- PLEKHA5 (pleckstrin homology domain containing A5)
- TCIM (transcriptional and immune response regulator)
- VAV3 (vav guanine nucleotide exchange factor 3)
- CHGB (chromogranin B)
- CEACAM6 (CEA cell adhesion molecule 6)
- CD36 (CD36 molecule (CD36 blood group))
- TCN1 (transcobalamin 1)
- MGP (matrix Gla protein)
- TCF4 (transcription factor 4)
- UCP2 (uncoupling protein 2)
- GPNMB (glycoprotein nmb)
- LGALS3 (galectin 3)
- G3BP1 (G3BP stress granule assembly factor 1)
- C3 (complement C3)
- PLA2G4A (phospholipase A2 group IVA)
- NDRG2 (NDRG family member 2)
- ALDH1A1 (aldehyde dehydrogenase 1 family member A1)
- GPATCH8 (G-patch domain containing 8)
- SH3YL1 (SH3 and SYLF domain containing 1)
- SDC2 (syndecan 2)
